CPC006 PC3 24H-2,4-dideoxy-dc-45-a2-0.63
Homo sapiens, Enrichr library LINCS L1000 Chem Pert

Set type: genes differentially expressed after treatment with a drug or compound
Resource: https://clue.io/

Up-regulated or higher (19):
AAK1 ATP6V0A2 BMP3 CAPN9 CCND2 DNMT1 DNTTIP2 DYNLT3 EXOSC4 JPT2 MRM2 NOP16 NRF1 PPP1R13L SMYD3 SOS2 TBC1D1 XK YME1L1

Down-regulated or lower (12):
AKR1C1, ARPP19, C2, CAPRIN1, CASP10, CCDC33, EIF6, FAM135A, GREM2, LAMP5, RMC1, TIMCC
